# paracetamol-3025

Organism: Homo sapiens
Source: Harmonizome dataset CMAP Signatures of Differentially Expressed Genes for Small Molecules
Set type: small molecule perturbation
Association: gene-small molecule associations by differential expression of gene following small molecule perturbation
Measurement: gene expression by microarray

Increased expression (97):
- CEACAM7 (CEA cell adhesion molecule 7)
- ANKEF1 (ankyrin repeat and EF-hand domain containing 1)
- HTR7P1 (5-hydroxytryptamine receptor 7 pseudogene 1)
- KCNJ8 (potassium inwardly rectifying channel subfamily J member 8)
- SPINK5 (serine peptidase inhibitor Kazal type 5)
- SULT1C2 (sulfotransferase family 1C member 2)
- AASS (aminoadipate-semialdehyde synthase)
- AGTR1 (angiotensin II receptor type 1)
- RTP4 (receptor transporter protein 4)
- IMPG1 (interphotoreceptor matrix proteoglycan 1)
- ALDH6A1 (aldehyde dehydrogenase 6 family member A1)
- CCZ1 (CCZ1 vacuolar protein trafficking and biogenesis associated)
- NRP1 (neuropilin 1)
- PBOV1 (prostate and breast cancer overexpressed 1)
- HOXB1 (homeobox B1)
- NFKBIB (NFKB inhibitor beta)
- EPB41 (erythrocyte membrane protein band 4.1)
- HPSE2 (heparanase 2 (inactive))
- EYA3 (EYA transcriptional coactivator and phosphatase 3)
- PKP3 (plakophilin 3)
- HGD (homogentisate 1,2-dioxygenase)
- AREG (amphiregulin)
- PRDM12 (PR/SET domain 12)
- SRPK3 (SRSF protein kinase 3)
- RNF122 (ring finger protein 122)
- BTF3P11 (basic transcription factor 3 pseudogene 11)
- SERPINE1 (serpin family E member 1)
- L3MBTL1 (L3MBTL histone methyl-lysine binding protein 1)
- CACNB4 (calcium voltage-gated channel auxiliary subunit beta 4)
- EYA4 (EYA transcriptional coactivator and phosphatase 4)
- C11orf16 (chromosome 11 open reading frame 16)
- ATP10B (ATPase phospholipid transporting 10B (putative))
- ADCY10 (adenylate cyclase 10)
- RIBC2 (RIB43A domain with coiled-coils 2)
- ZNF702P (zinc finger protein 702, pseudogene)
- ENPEP (glutamyl aminopeptidase)
- PALLD (palladin, cytoskeletal associated protein)
- SIGLEC8 (sialic acid binding Ig like lectin 8)
- IL36RN (interleukin 36 receptor antagonist)
- SPATA2L (spermatogenesis associated 2 like)
- PCDHB17P (protocadherin beta 17 pseudogene)
- SCGB2A1 (secretoglobin family 2A member 1)
- HNMT (histamine N-methyltransferase)
- SH2D3A (SH2 domain containing 3A)
- CYP4F2 (cytochrome P450 family 4 subfamily F member 2)
- SPARCL1 (SPARC like 1)
- FCAR (Fc alpha receptor)
- CDH5 (cadherin 5)
- SLC17A4 (solute carrier family 17 member 4)
- FRMD4A (FERM domain containing 4A)
- WHRN (whirlin)
- SAMD4A (sterile alpha motif domain containing 4A)
- RUNDC3A (RUN domain containing 3A)
- PPP1R3A (protein phosphatase 1 regulatory subunit 3A)
- MBL2 (mannose binding lectin 2)
- NOS1AP (nitric oxide synthase 1 adaptor protein)
- HOXD13 (homeobox D13)
- PHF24 (PHD finger protein 24)
- PRDM9 (PR/SET domain 9)
- SRPX2 (sushi repeat containing protein X-linked 2)
- NPY (neuropeptide Y)
- TEAD1 (TEA domain transcription factor 1)
- TRPC7 (transient receptor potential cation channel subfamily C member 7)
- CHGA (chromogranin A)
- GPR35 (G protein-coupled receptor 35)
- RPS6 (ribosomal protein S6)
- KCNK12 (potassium two pore domain channel subfamily K member 12)
- SUPT20H (SPT20 homolog, SAGA complex component)
- ARTN (artemin)
- CRABP2 (cellular retinoic acid binding protein 2)
- TRO (trophinin)
- CORO2B (coronin 2B)
- IL4 (interleukin 4)
- MARCKS (myristoylated alanine rich protein kinase C substrate)
- PPP1R1A (protein phosphatase 1 regulatory inhibitor subunit 1A)
- PPP1R2C (PPP1R2 family member C)
- CDH6 (cadherin 6)
- LRP1 (LDL receptor related protein 1)
- DAPK2 (death associated protein kinase 2)
- PAX8 (paired box 8)
- INPP5J (inositol polyphosphate-5-phosphatase J)
- KLHL22 (kelch like family member 22)
- ARC (activity regulated cytoskeleton associated protein)
- KIF1A (kinesin family member 1A)
- MATN2 (matrilin 2)
- RFPL1 (ret finger protein like 1)
- RBBP4 (RB binding protein 4, chromatin remodeling factor)
- RDH8 (retinol dehydrogenase 8)
- CRISP2 (cysteine rich secretory protein 2)
- HSD3B2 (hydroxy-delta-5-steroid dehydrogenase, 3 beta- and steroid delta-isomerase 2)
- GRIA3 (glutamate ionotropic receptor AMPA type subunit 3)
- CLDN3 (claudin 3)
- NRG1 (neuregulin 1)
- GPR135 (G protein-coupled receptor 135)
- ASCL1 (achaete-scute family bHLH transcription factor 1)
- DGCR5 (DiGeorge syndrome critical region gene 5)
- TSHR (thyroid stimulating hormone receptor)

Decreased expression (100):
GBP2, FHIP2B, TGFBRAP1, ZNF749, TLR6, THBS4, OR7E47P, GID4, CLCN5, ZNF768, FRS3, NEK11, AMT, IFNA14, PARP11, SLC20A2, TONSL, SLC35F6, CFAP69, EMSY, NOTCH1, FAM53B, TRPC4AP, H1-5, FBXL7,
ANKRD55, PPAN, NINJ2, CD3D, PPP4R3B, SERTAD3, POLR3F, SPACA9, MCOLN1, TRPV1, RPL23AP32, LIG4, PRAF2, NOL10, SLC16A4, SGMS1, GNG11, ACP3, RAB17, H4C5, SSBP3, AOPEP, SH3GLB2, DCAF13, SGTA,
LRP5, SLC17A2, PDLIM2, AHDC1, SLC26A6, SIRAL2, CTAGE9, SCN10A, NCKAP1L, SLITRK5, KRT31, RAC3, ZNF155, APOBEC2, TUBA3C, C1QTNF3, SLC29A3, TCTA, NIPAL2, C1orf159, PER3, TMEM268, GNG7, PTPN4, FCGR1A,
DYNC2H1, MDM4, FMOD, SMUG1, TRPV2, GNA12, ZNF813, BCL2L2, TSC22D4, YY2, GLTP, GABRA2, TESK1, CLGN, MAGEH1, CD300C, KIF23, GJA1, ACTR8, INCENP, IBSP, HROB, TRMT44, RGS13, FER
